6hr ticlopidine
Rattus norvegicus, Enrichr library TG GATES 2020

Set type: genes differentially expressed in rat or human cells and tissues after a compound
Resource: https://toxico.nibiohn.go.jp/english/

Genes (504):
Cnpl Prps1 Fgr Lurap1l Ube2v2 Rapgef4 Wdr12 Nob1 Psmc2 Rbp1 Ell2 Ankrd17 Tomm70 Bpnt1 Gnai2 Arsa Paqr7 Hars1 Nme3 Wsb1 Mcrip2 Tmed5 Tomm5 Atl2 Irak3
Psmc5 Utp15 Flad1 Col4a2 Cct2 Ghitm Id4 Por Dnm1l Exosc7 Foxn2 Snx10 Afg3l2 Xiap Tom1l2 Dtwd2 Gtf3c3 Eif1a Prkaa1 Exph5 Pced1b Slc16a6 Rabggtb Actn1 Nifk
Hamp Fgf1 Nus1 Got1 Ccn2 Nnmt Plaa Mbnl2 Hnrnpa1 Gramd2b Usp38 Prpf4b Utp14a Cux2 C11h21orf91 Ufd1 Edem1 Fam149a Trappc13 Ptprf Tmem64 Ptms Mvd Acsl3 Xpot
Cdyl2 Ipo7 Eef1e1 Msmo1 Trim26 Itgb5 Stx2 Lasp1 Irf1 Naa15 Slc26a8 Ephx2 Atf1 Galm Arl5a Txlng R3hdm2 Dbt Ppm1k Lbp Akr1b7 Dnajb4 GM50478 Uqcc4 Tom1l1
MOBQ4 Alas1 Gnl2 Smagp Sfi1 Nbn Ccar1 Abhd13 Tslig2 Fitm2 Ndufaf4 Ccnd1 Mdm2 Aqp8 Hmgcs1 Spart Gucd1 Ftsj3 Acbd6 Fam91a1 Btbd2 Srxn1 Drgx Prmt5 Ctps1
Gpcpd1 Tmt1b Hmces Slc35d2 Eif1ax Nqo2 Slco2a1 Ube2k Rtn4ip1 Fdft1 Hace1 Sh3yl1 Mat2a L3hypdh Ap1s3 Pla2g12a Cxcl10 Rbm25 Rb1cc1 Usp14 Eif2s1 Gprc5c Plk2 Supv3l1 Ppdpf
Tmcc3 Gas5 Prelid3b Ranbp2 Anxa7 Prkaca Pmepa1 Homer1 Slc25a23 Xpo4 Mrpl12 Tsku Tmem161b Pdhb Tefm Ube4b Azin1 Dhcr7 Setd4 Pex11a Ddx1 Nostrin Nr0b2 Ncbp1 Noc2l
Fzd4 Fyco1 Ift25 Etnk2 Atp6v1h Adck5 Ube3a Crbn Zfand5 Ltbp1 Ppan Pdlim7 Timm9 Itpr1 LOC100912041 Utp6 Psmd5 Adgrf5 Wasl Gmps Fbxo5 Cldn3 Slc1a2 Sltm Cnksr3
Nop16 Chuk Tpr Tmem38b Tcf19 Cpt2 Zfp518b Trmt6 Znrd2 Atp1b1 Garnl3 Gstm7 Lin54 Lrsam1 Adamts7 Atad3a Ugt2b1 Rell1 Lrp11 Gadd45a Rad23a Me1 Cxxc5 Gtpbp4 Zfyve21
Aldoa Smarca5 Myo1b Slc25a46 Ubac1 Gtf2h1 Dnajc21 Arpp19 Pde4dip Prpf40a Nip7 Gin1 Gmfb Pfkfb1 Hccs U2surp Odf2l Tyk2 LOC100361067 Dst Cct8 Nectin1 Mrpl49 Nav2 Dtx4
Hectd1 Gch1 U2af1 Scap Pdzd8 Mybl1 Mtdh Fbxo21 Phf6 Mospd2 Wdr43 Cdc50b Ctnnal1 Tnfaip8l1 Fmo2 Krit1 Nt5dc1 Gbp2 Tor3a Limk2 Gart Pnpla8 Trappc8 Pxylp1 Aldh1a7
Akip1 Eprs1 Hes6 Rars1 Ablim1 Nectin2 Shank2 Cgn Sparc Lin7a Fdps Crip2 Nudt4 Unkl Tsc22d1 Insig1 Tmem33 Psmc6 Nars1 Esf1 Cct6a St6galnac3 Steap3 Riok3 Psmd6
Chac2 Adra1b Cnn3 Cimap1b Them4 Carhsp1 Aacs Lrp5 Ifrd1 Brix1 Mrps34 Tnpo1 Tomm20 Mt2 Polr2m Polr3a Naa20 Mme Ndst1 LOC102547700 Nucleolin Psmd14 Ltv1 Timm8a1 Lpin2
Rnmt Thoc5 Arhgef37 Creg1 Cdc37l1 Parp1 Spon2 Pak1ip1 Tsr1 Ecpas Vwa8 Rad17 Pabpc1l2a Mdm4 Uqcc1 Alad Dhx32 Chmp4c ALDR5 Plxna2 Cep76 Rrp12 NAIP3 Lpl Cth
Ptdss2 Bfar Cebpz Bcl2l1 Aco2 Mpg Mrps2 Iars1 Cav2 Hyls1 Slc25a17 Tent4a Steep1 Elapor1 Ciapin1 Armc1 Itprid2 Emc6 Fabp5 Kif21a Nol11 Sh3bgrl3 Smim26 Gtf2f1 Tbc1d15
Cep104 Tmem131 Akap11 Zfp655 Mospd3 Polg2 Fam98a Rbx1 Mrpl47 Pnkd Ttpal Nploc4 Hspb8 Ddx21 Yars1 Timm17a Coq8a Acot4 Stac3 Wdr26 Fgf21 Epb41 Mcts2 Ppil4 Usp33
Zfp955a LOC100910973 Slc23a2 Riok1 Cops2 Ralgapa1 Ttc1 Ppcs Tma16 Ppp4r3a Nif3l1 Cbll1 Fam89a Slc13a4 Api5 Ppp2r2d Gpatch4 Pnisr Trub1 Polr1e Hdhd3 Bnip3 Adpgk EIF3J1 Smg5
Aimp2 Wdr82 Pcbp4 Nceh1 Rb1 Eif2b3 Timm21 Kiaa1671 Lims2 Bdh1 LOC100909928 Thg1l Ubxn2a Smad7 Gucy1b2 Sos1 Anxa6 Lipa Asf1a Zfp639 Adh4 Sult1c2a Pdp2 Slc25a25 Aass
Foxp1 Srsf1 Fbxo30 Pxmp4 Heatr3 Akap9 Psmd12 Crym Hip1 C5h1orf210 Slc22a5 Junb Sik2 Bzw2 Ufl1 Tdg Zfand2a Slc25a15 Ptpn21 Slc25a10 Prickle1 Pcsk9 Ltn1 Ddx18 Chmp1b
Chn2 Cks1b Noct Psmc1 Trit1 Tcea3 Ces1d Hspa14 Pno1 Nup155 Adamts1 Oaz2 Zfpm1 Csnk1g3 Fam216a Akr1c14 Rprm Lrrfip1 Mtpap Cstf2t Nfam1 Ercc5 Ptgr2 Slc19a2 Etfrf1
Otud6b Yeats4 Edrf1 Ttc7a
